Organism: Homo sapiens
Source: Harmonizome dataset LINCS L1000 CMAP Signatures of Differentially Expressed Genes for Small Molecules
Set type: small molecule perturbation
Association: gene-small molecule associations by differential expression of gene following small molecule perturbation
Measurement: gene expression by L1000 assay

Increased expression (136):
1060P11.3 ABAT ACSM3 ADIRF ADRB2 AHSA1 AKR1C1 AKR1C2 AKR1C3 ARMCX3 ASS1 BAG2 BAG3 BBX BEX1 C1orf115 CA12 CAV1 CDKN2A CES1 CGA CHRDL1 CKS2 CLEC3B COL2A1
COL4A5 COL4A6 CPNE3 CRABP1 CRYAB CTSC CX3CR1 CYP4B1 DAB2 DDX17 DHDDS DNAJB1 ELF1 ENPP1 FABP4 FAM117A FGA FGB FGG FN1 FOLR1 FTH1 FXR1 GADD45B GATA3
GCLM GPC3 GPC4 GPM6B GPX3 GRB14 GSTM2 H2AC6 H2BC5 HACD3 HEXIM1 HEY1 HGD HMOX1 HSP90AB1 HSPA1A HSPA4L HSPA6 HSPA8 HSPD1 HSPH1 ISG15 KIAA0753 KLHL24 KRT19
KRT5 LAMP2 LIMCH1 LPL MAL MAOA MAOB MCCC2 ME1 MFAP3L MLLT11 MSMB MYBPC1 MYCN MZB1 NAXD NEBL NPR3 NQO1 NUDT9 NXN OSBPL9 P4HA2 PDCD4 PDLIM5
PIK3R3 PIR PLEKHB2 PRELP PTN PTOV1 RBP4 RBPJ RBPMS RGS2 RPS4Y1 RSRP1 SAT1 SCGB1D2 SCGB2A2 SCUBE2 SLC11A2 SLC17A5 SLC39A6 SLPI SPP1 SPR ST6GAL1 STAM STC2
TCF7L2 THBS4 TIMP3 TNNC1 TRIM33 TTC39A UGDH WASL XBP1 XIST ZNF91

Decreased expression (135):
SNAI2, RAB31, LDLR, ELK3, TSPAN8, TNFSF10, AMIGO2, POLE2, MCM3, USP1, MCM4, PSPH, TLE1, TYMS, HES1, TMEM158, MYC, DTL, PRKACB, ARL4C, RECQL, RFC4, DDX3Y, CENPU, SLC43A3,
FXYD5, WSB2, LIF, OSBPL10, STK17A, SLC20A1, PCNA, SPRY2, ZWINT, CCL2, IER3, TCN1, CDC25A, PHLDA1, EPS8, FOSB, JUN, E2F2, IFITM1, FEN1, CDKN1A, BHLHE40, SLC1A4, JAG1, CRIP1,
MCM5, CDC42EP3, TK1, FABP5, PLAT, COL3A1, OLFM4, RHOBTB3, LIG1, REG1A, WEE1, ADCY1, GRIA2, MCM6, CELF2, FXYD6, PLAU, PTPRD, GINS2, ID4, ZEB2, CCP110, FOSL1, MCUB, ETV1,
PNMA2, IFI16, TIAM1, DUT, PAQR4, LTF, SLC25A13, CXCL14, MUC1, DUSP6, EFHD2, TLR4, VDR, TPI1, CDCA4, SERPINE2, HNMT, VIM, ENC1, SOX9, CDC45, MELK, TRIB2, TGFBI, ZFPM2,
FHL1, DEK, ACTN1, ALDH1A3, IL2RB, TNFRSF10B, ID1, SATB2, TCFL5, EPHB2, CD9, TNC, MAP3K5, GBP1, CHST2, RAD51, DHFR, RRM2, KLF4, HOPX, EDNRA, ENO2, YWHAH, SFN, CARHSP1,
CEACAM5, CDK2, MARCKS, RGS4, ID2, EZH2, DUSP4, PXMP2, KLF2, TOP2A

Gene set: BRD-A39996500_radicicol_HCC515_24_h_1.11_um
